Gene list: CRCGN009_HEPG2_24H:B11
Species: Homo sapiens
Database: Harmonizome dataset Carcinogenome Chemical Perturbation Carcinogenicity Signatures
Description: aramite 0.0 um perturbation at 24 h in HEPG2 (Carcinogenome)
Set type: small molecule perturbation
Association: gene-small molecule perturbation associations by differential expression of gene following small molecule perturbation
Measurement: gene expression by L1000 assay

Increased expression (30):
MAP7, PLCB3, CARMIL1, ADRB2, CIAO3, MLLT11, PPARG, ABHD6, PEX11A, PRKCH, MAPKAPK5, P4HTM, DNAJB2, RRS1, DYRK3, CHN1, GPER1, KIF20A, JADE2, MEST, VGLL4, PMM2, DIPK1A, LPAR2, TIAM1,
PLAAT3, GPATCH8, APOA4, EVL, TXNL4B

Decreased expression (28):
- VAT1 (vesicle amine transport 1)
- LDHD (lactate dehydrogenase D)
- CHMP4B (charged multivesicular body protein 4B)
- OXA1L (OXA1L mitochondrial inner membrane insertase)
- IARS2 (isoleucyl-tRNA synthetase 2, mitochondrial)
- PKIG (cAMP-dependent protein kinase inhibitor gamma)
- DHRS7 (dehydrogenase/reductase 7)
- TLR4 (toll like receptor 4)
- CCNB2 (cyclin B2)
- CASP7 (caspase 7)
- HERPUD1 (homocysteine inducible ER protein with ubiquitin like domain 1)
- NGRN (neugrin, neurite outgrowth associated)
- EGF (epidermal growth factor)
- ZNF586 (zinc finger protein 586)
- PRPF4 (pre-mRNA splicing tri-snRNP complex factor PRPF4)
- ZMIZ1 (zinc finger MIZ-type containing 1)
- TM9SF2 (transmembrane 9 superfamily member 2)
- GDF15 (growth differentiation factor 15)
- LSM5 (LSM5 homolog, U6 small nuclear RNA and mRNA degradation associated)
- SNX7 (sorting nexin 7)
- CCNB1 (cyclin B1)
- CCNJ (cyclin J)
- TM9SF3 (transmembrane 9 superfamily member 3)
- NIPSNAP2 (nipsnap homolog 2)
- MAP4K4 (mitogen-activated protein kinase kinase kinase kinase 4)
- PADI1 (peptidyl arginine deiminase 1)
- RNF144A (ring finger protein 144A)
- FIS1 (fission, mitochondrial 1)
